Organism: Homo sapiens
Source: Harmonizome dataset Tahoe Therapeutics Tahoe 100M Perturbation Atlas
Set type: drug perturbation
Association: gene-drug perturbation associations by differential expression of gene following drug perturbation
Measurement: gene expression by RNA-seq

Increased expression (100):
- HSPA5 (heat shock protein family A (Hsp70) member 5)
- CPED1 (cadherin like and PC-esterase domain containing 1)
- PDE4B (phosphodiesterase 4B)
- B3GALT1 (beta-1,3-galactosyltransferase 1)
- INPP4B (inositol polyphosphate-4-phosphatase type II B)
- FOXP1 (forkhead box P1)
- ENOX1 (ecto-NOX disulfide-thiol exchanger 1)
- EGFR (epidermal growth factor receptor)
- SCD (stearoyl-CoA desaturase)
- LPP (LIM domain containing preferred translocation partner in lipoma)
- RBMS3 (RNA binding motif single stranded interacting protein 3)
- VCL (vinculin)
- NBEA (neurobeachin)
- CACNB4 (calcium voltage-gated channel auxiliary subunit beta 4)
- NFIA (nuclear factor I A)
- EEF2 (eukaryotic translation elongation factor 2)
- NPAS2 (neuronal PAS domain protein 2)
- ACTG1 (actin gamma 1)
- EFNA5 (ephrin A5)
- HDAC9 (histone deacetylase 9)
- ECT2 (epithelial cell transforming 2)
- GCNT1 (glucosaminyl (N-acetyl) transferase 1)
- TRERF1 (transcriptional regulating factor 1)
- GLI3 (GLI family zinc finger 3)
- DIAPH2 (diaphanous related formin 2)
- FHAD1 (forkhead associated phosphopeptide binding domain 1)
- IMMP2L (inner mitochondrial membrane peptidase subunit 2)
- DPYD (dihydropyrimidine dehydrogenase)
- GNAS (GNAS complex locus)
- HSPD1 (heat shock protein family D (Hsp60) member 1)
- EPS8 (EGFR pathway substrate 8, signaling adaptor)
- SLC1A3 (solute carrier family 1 member 3)
- CRIM1 (cysteine rich transmembrane BMP regulator 1)
- CMSS1 (cms1 ribosomal small subunit homolog)
- NT5C2 (5'-nucleotidase, cytosolic II)
- RHBDD1 (rhomboid domain containing 1)
- RPLP0 (ribosomal protein lateral stalk subunit P0)
- PNISR (PNN interacting serine and arginine rich protein)
- ZBTB20 (zinc finger and BTB domain containing 20)
- SSBP2 (single stranded DNA binding protein 2)
- HMGA1 (high mobility group AT-hook 1)
- NEBL (nebulette)
- ARF1 (ARF GTPase 1)
- FLNB (filamin B)
- PDE7B (phosphodiesterase 7B)
- MTHFD1L (methylenetetrahydrofolate dehydrogenase (NADP+ dependent) 1 like)
- LARP1 (La ribonucleoprotein 1, translational regulator)
- SAMD4A (sterile alpha motif domain containing 4A)
- ZNF438 (zinc finger protein 438)
- LDHA (lactate dehydrogenase A)
- LOC112694756 (uncharaterized LOC112694756)
- TCF7L2 (transcription factor 7 like 2)
- SLC25A6 (solute carrier family 25 member 6)
- EIF2S2 (eukaryotic translation initiation factor 2 subunit beta)
- PTPRN2 (protein tyrosine phosphatase receptor type N2)
- PARD3B (par-3 family cell polarity regulator beta)
- ACBD6 (acyl-CoA binding domain containing 6)
- ZMYND8 (zinc finger MYND-type containing 8)
- CAVIN2 (caveolae associated protein 2)
- RPL12 (ribosomal protein L12)
- PRUNE2 (prune homolog 2 with BCH domain)
- CALR (calreticulin)
- SEMA3A (semaphorin 3A)
- RACK1 (receptor for activated C kinase 1)
- MDN1 (midasin AAA ATPase 1)
- SLC7A11 (solute carrier family 7 member 11)
- EIF2S3 (eukaryotic translation initiation factor 2 subunit gamma)
- TAS2R14 (taste 2 receptor member 14)
- HIBCH (3-hydroxyisobutyryl-CoA hydrolase)
- NFAT5 (nuclear factor of activated T cells 5)
- TPTE (transmembrane phosphatase with tensin homology)
- HIBADH (3-hydroxyisobutyrate dehydrogenase)
- HLA-B (major histocompatibility complex, class I, B)
- TMEM131 (transmembrane protein 131)
- RAB14 (RAB14, member RAS oncogene family)
- MT2A (metallothionein 2A)
- MEIS2 (Meis homeobox 2)
- IGF1R (insulin like growth factor 1 receptor)
- MTAP (methylthioadenosine phosphorylase)
- CMIP (c-Maf inducing protein)
- PPP1R9A (protein phosphatase 1 regulatory subunit 9A)
- S100A6 (S100 calcium binding protein A6)
- ACACA (acetyl-CoA carboxylase alpha)
- LDHB (lactate dehydrogenase B)
- RAD51B (RAD51 paralog B)
- CAMKMT (calmodulin-lysine N-methyltransferase)
- SMARCC1 (SWI/SNF related BAF chromatin remodeling complex subunit C1)
- YWHAE (tyrosine 3-monooxygenase/tryptophan 5-monooxygenase activation protein epsilon)
- WDR43 (WD repeat domain 43)
- PCBP1 (poly(rC) binding protein 1)
- FASN (fatty acid synthase)
- VMP1 (vacuole membrane protein 1)
- USP36 (ubiquitin specific peptidase 36)
- EEF1G (eukaryotic translation elongation factor 1 gamma)
- RPL13A (ribosomal protein L13a)
- HDLBP (high density lipoprotein binding protein)
- UCK2 (uridine-cytidine kinase 2)
- ATP11A (ATPase phospholipid transporting 11A)
- PARD3 (par-3 family cell polarity regulator)
- ELOVL6 (ELOVL fatty acid elongase 6)

Decreased expression (100):
PDE4D, ITGB1, ADAM10, RPS2, EML4, PTMA, PKM, CAMTA1, EZR, HSP90AA1, NAMPT, MKI67, RPL3, UBA6, CENPF, KMT2E, HSP90B1, RBPJ, HSPA8, AHNAK, BRD2, TOP2A, SMNDC1, UBC, ANXA1,
ZMYM2, GFPT1, POTEF, NUCKS1, APLP2, XPO1, GOLGA4, ERC2, HSPA9, NPM1, B2M, GBE1, HIVEP2, UBR5, NCKAP1, PRRC2C, TBL1XR1, SFPQ, FAM13A, ZNF292, USP34, RPS3, SETD5, ECPAS, PHIP,
RTN4, BMP10, NBAS, MACROD2, RCOR1, RPS12, SPTAN1, DYRK1A, JMJD1C, SPRY1, KDM2A, H1-4, MXI1, TAOK1, RPS18, SMC3, TAC4, USP47, BRD4, PGK1, TMF1, P4HA1, TAF15, FXR1, SRSF4,
BIRC6, TRA2B, TXNIP, PPP3CA, ADAM17, SMC4, BCLAF1, RABGEF1, PDE8A, DIAPH3, KDM6A, ACBD3, HOOK2, ANKRD12, PPME1, HSP90AB1, SPAG9, PRKCI, RPS8, CAPZA1, RPL21, KTN1, EIF4A2, HNRNPA2B1, PRPF40A

Gene list: Tazarotene_SNU-1
Tazarotene perturbation in SNU-1 cell line (Tahoe Therapeutics)
